CRCGN015_HEPG2_48H:C24
Homo sapiens, Harmonizome dataset Carcinogenome Chemical Perturbation Carcinogenicity Signatures

vorinostat 1.11 um perturbation at 48 h in HEPG2 (Carcinogenome)

Set type: small molecule perturbation
Association: gene-small molecule perturbation associations by differential expression of gene following small molecule perturbation
Measurement: gene expression by L1000 assay

Increased expression (1000):
UBE2L6, NUCB2, TCEA2, H2BC12, FAT1, GNA15, SPI1, NR5A1, FAM114A1, CHAC1, MTCH1, H2AC6, PFKM, SLC17A6, CD9, NFKBIL1, TCEAL2, NHERF2, PPP1R13B, NXPH4, MSI1, IAPP, NTRK1, RABAC1, SCPEP1,
FAM90A1, ANO2, FKBPL, CACNA1C, ADCYAP1, OPRD1, PTPRN, WNT6, THEMIS2, CRELD2, SV2A, BAMBI, PPOX, ARMCX4, ZNG1A, PDZD7, BET1L, SGCE, ASIC4, PITX3, LRRC49, NPTX2, POMC, GRIK4, PDGFD,
IQSEC3, RUSF1, FSD1, HCFC1R1, MYF5, GPC5, MBOAT2, CBX4, PLD3, MAPKAPK2, NGF, MYO15A, TRAPPC6A, IL1RAPL1, ST3GAL5, SYP, ADGRE5, KIAA0319, CSHL1, SIM1, FXYD7, TNNT1, GH2, LDOC1, ZBTB22,
HTR6, GBA1, KRT32, SFXN3, CD200R1, YPEL5, PRDM9, SARS1, FZD2, NUDT9, MMP2, ROBO3, SHB, AFAP1, ZBED8, HLA-DMA, TCEAL9, DOC2B, KIF26B, LGMN, PRSS50, TIMP2, CRELD1, TTC13, CACNG2,
PNMA8A, ZNF415, APBB1, SKIC2, EFNB1, RAPGEF4, ARHGEF10, GP9, DNAJC28, SORCS3, NFATC4, PRAMEF13, AJAP1, CCRL2, ADAMTS8, BTBD8, GPR162, RRAS, TMEM14A, SPATA7, PPIL6, TRIM13, FFAR3, SH3BP5, SCAMP5,
KIF1A, MILR1, GNG3, ARL4C, ZFP36, ZNF214, JMJD4, S100G, TRO, WDR13, ANKRD46, EDN1, CLTB, DYRK4, CYP17A1, GHRH, ZNF623, SATB1, WDR19, GRAMD1C, MMP23B, FUT1, CDK5, CSH2, GPR161,
RLN2, TNS3, SEPTIN4, PADI4, POU6F2, DIPK1A, CALCOCO1, RASL11B, PHF1, OPN1MW3, ELAVL4, IL3RA, SCG2, CEBPD, ZSCAN9, CDADC1, POLD4, PRDM12, TNFRSF11A, KRT3, H2BC11, AMPD2, ATRNL1, NPFFR1, ASB1,
EMX1, GIPR, STON1, CSRNP3, FOLR3, B4GALT7, CCDC92, H2BC5, HSF4, DDX41, FAM193B, PTK2B, NT5DC3, IFT140, IQSEC2, INSL5, ZKSCAN4, LIN37, WLS, POU1F1, TP73, CRYBB1, CABP1, PIK3CA, HIF1A,
DCX, CSDC2, BCKDK, ST7L, SCN3B, ARHGAP22, ARHGEF28, DOC2A, MEF2B, POFUT2, RAB40A, KANK3, GAL3ST1, NIT1, PSORS1C1, H2BC3, TSC22D3, HSPA2, APOBR, FBXL12, CACNB3, ZNF257, MOCS1, HSPA13, HPSE,
EXOC6B, ITGA1, TACR2, TRIM45, NOS1AP, CRMP1, ZC4H2, ICAM5, CDK5R2, CCDC181, PRKN, ADGRL4, H2BC17, PNMA3, SIRT4, LILRB5, CLUL1, FXYD6-FXYD2, NME7, FRMPD1, PIK3R5, TSPAN15, GPR17, KERA, TSPAN12,
SCIN, FAM110D, DEFA4, IFT27, FOXI1, LMF1, TIPARP, AGTR2, ITGA5, JCAD, HDAC9, CD22, DLX4, RDH5, TXNL4B, ABLIM3, OSBPL2, GNGT1, TUBA4A, ACTL6B, ZMIZ1, CYTH4, CALY, TEF, CRX,
ZNF354A, PLCH2, GPSM3, APOL5, CALHM2, CNPY4, SSTR5, LILRB2, ROGDI, OR2H2, KATNIP, CABP2, BEX3, ITGAM, MTMR11, DUSP28, SOCS2, DHRS7, ADGRF5, TRIM3, ARMCX1, NOVA2, ARMCX5-GPRASP2, ZNF467, SPANXB1,
AGPAT4, PVALB, ANXA2, H1-2, KLK15, H4C7, NRDE2, LZTR1, ZDHHC13, NPHP1, THBS3, TMSB15C, PCSK1N, CRABP1, BEX4, GRM7, RXFP3, ASIC2, CALCR, OR3A2, SCGB2A2, GPR132, CHRNG, DUSP4, SCGB1D1,
GTPBP10, SEZ6L2, PRTN3, MEAK7, REEP2, KDR, TRIM49B, TUBG2, ARMC9, RIMS3, FGF12, CAPN9, FABP2, VPS37B, EGFL8, KISS1, SLC19A3, LEFTY1, SYT1, CMKLR2, IGSF3, TIGD6, TAS2R7, IL25, TRPC4,
PCDHB8, SLITRK5, RPS6KA2, PRR15L, MSH4, RHBDF1, SIGLEC8, GPR25, PRSS16, IL12RB1, LOC102723713, AGAP2, OR2J3, KIF3C, SNAI2, SOX14, EMCN, PCLO, SCN3A, HSD17B11, PCDH12, MAPK8IP2, LRRN2, NPDC1, GNRH1,
INPP4B, LPCAT4, QSOX1, TRNAU1AP, KCNMA1, ASIC3, NR5A2, CA6, ARRB2, AMBN, PLA2G2F, DUSP6, SPSB1, YIPF4, FGF3, PPIAL4H, CEACAM8, SLITRK2, MLLT3, KIF24, PLA2G1B, SLC50A1, RAB43, NDRG1, LY6G6C,
INS, CRYZL1, DTX3, CD34, GATA6, POU3F4, EPX, GPR85, CREB3L2, UNC13A, DUSP11, TUSC3, CDH12, DENND2A, TRPM2, TAGLN3, NDUFAF5, MLLT11, HOXD12, JUP, SPATA17, EHD4, CELA2B, DAB2, RUSC2,
GNG11, AMH, NR1I3, ADGRF1, PGM5, SSTR3, ARHGEF18, CNKSR3, SNCB, BSN, LRRTM4, CDK5RAP3, SEC14L4, CAMK1D, CST1, FRMPD4, MCHR1, SLC2A4, DCUN1D4, RTN2, DIRAS2, PLA2G15, SIL1, SLC35C1, UBA7,
SLITRK3, CBR1, BRSK2, ZNF80, PRSS3, HAND2, GAS6, CFAP43, INTS8, AIPL1, NBEAL2, FOXO4, CCL14, TRPC6, ARHGAP29, GALR1, VASH1, OR2F1, INSRR, LBX1, MAN2C1, BBS9, CRHBP, TAB1, CDH9,
MSR1, STC1, H2AP, SHARPIN, CSF1R, ENTREP2, LTB4R, TSPAN2, OSGIN2, NXF3, EGF, PDE6C, ETV2, SLC15A3, TREM2, SLC22A17, SCN10A, HLX, SCG5, DEPP1, C3AR1, ELAVL3, H2BC15, UCN, RAD21L1,
PRCP, EPHA7, PTPRT, NACAD, OR7A10, HSPB1, LOC102725023, RIPK4, CCDC121, NECAB2, RGL2, IFT70A, MYH4, KRTAP9-9, FSHB, CRYBA2, TFEC, NVL, PDE4A, GNAO1, SEPTIN5, CD37, DNM3, AARS1, HSFX2,
OR2W1, TMEM53, CRYBA4, GLT8D2, ETV7, TMEM8B, MSANTD3-TMEFF1, CALB2, KCNH1, HOXD3, ATP11B, FAAP20, GCM2, FOXB1, GPR32, JPH3, FAM246A, SCNN1D, SLIT3, SYT5, ARL15, STN1, PDCD1LG2, ARPIN-AP3S2, PDGFRB,
EPS8L1, LINC02210-CRHR1, AMELY, EFNA2, OXT, MMP27, ARHGEF9, FBXL8, ANGPTL3, SH2D3C, SLC4A3, B3GALT2, SLC7A10, TRIM36, EMILIN2, RUFY1, RFTN1, DDX25, RAMP2, DYNC2H1, GALNT8, BRINP3, GPC1, SUPV3L1, NAGLU,
TMPRSS3, DDAH2, IDUA, PKP2, ATP10D, SPACA1, CTBP2, EHD3, NPR1, ZFP36L2, STMN2, FABP3, CCR3, HHLA2, MINAR1, NPVF, TMEM184B, OR3A1, TSC22D1, KLK5, LMAN2, CRYGA, SARM1, EIF3G, MAPK11,
GK2, CSRP1, IMPG1, ATP2B3, RNASE12, TMEM40, SHISAL1, PMVK, UBE2Q1, NT5E, OPN1SW, NPFF, CELA3B, FMNL1, SH3GL2, FRRS1L, RIC3, MSTN, KCNK12, OTUD7B, UGT2A1, ERBB4, ST8SIA3, ESRRG, RGL4,
KCTD13, KCNE1, GH1, INTS3, SPTLC3, FGF22, CDKL1, PLPP2, TUFT1, ADGRL1, RAPSN, KLRF1, CTRB1, PLA2R1, PAQR5, INSM1, SOX30, BBS10, PPFIA4, MAGEC3, TLR7, GJA5, GRIK3, SSBP2, LCT,
KCNB1, SLC49A3, IL12B, CLDN5, TRPC1, ACE, ANKRD6, HCN4, PDE6B, CNGA1, NGFR, SH3TC2, SPAG16, P3H2, VPS16, AMIGO2, SEMA3E, GHRHR, RASL10A, CNTNAP3B, HOXB1, TNFAIP8L2-SCNM1, PSMA5, TUBAL3, CPA1,
AK5, HMHB1, PCDHA9, TOP6BL, ZFP2, HOOK3, CLK3, PGP, THSD4, CAPN11, MYH15, STXBP1, THSD7A, BCL2L2, FEZF2, ULK1, NMUR1, TENT4A, FCN2, FGF9, ARHGEF4, ENPP4, ALK, ZNF133, CAMTA1,
KRTAP5-3, TAS2R3, RGS14, RECK, HECTD3, TMEM35B, ABHD8, DPF1, EPHX1, GRIN2B, EIF4A2, SMIM5, COPS7B, NSG1, TAS2R9, SYNPO, SNTG2, THOC6, NR2E3, APBB3, AKR1C4, GPR153, ADRA1B, OMP, RASAL1,
GLRA3, DOT1L, P2RX6, PLEKHG3, SCGB1D2, MTUS2, CDCP1, SNAP91, ZKSCAN3, TGM3, IFNW1, PHF24, CAPN5, KIR3DL1, CREB3L4, RGS19, EFNA4, NRXN3, GLRA1, ST8SIA2, CDKL5, SUSD4, PLPPR1, OPRPN, TRPC7,
RASGRP2, CASS4, DMXL2, SLC5A12, PCDH11X, GNAT2, GNAI2, UGT1A8, EDN3, WT1, RADX, HCK, GAGE8, IFNA5, TRPV5, SLC27A3, ADRA1A, SNPH, MC3R, GJA9, CD101, P2RX3, LAIR1, GSTZ1, GAGE1,
HDAC7, TRHDE, HBE1, CLIP3, RGS9BP, GHSR, IL24, ALOX5, MGAM2, SSX1, MAF, NACA2, P2RX2, MINPP1, PAX4, PPP2R3A, CST4, HCRTR1, ELMO1, TRIB1, CHRNA4, POU4F3, MAGEH1, CELA2A, NEUROG2,
HOXB8, DNAJA3, OTUB2, POU3F3, PF4, GUCY2F, TCN2, GJB5, ZNF112, SUSD5, C5AR2, INHBB, KLRC4, EHD2, UROD, RALYL, BRME1, NABP1, TBKBP1, HMG20B, STON1-GTF2A1L, MAPRE3, TREH, ARL3, NALF1,
GPR68, ATOSB, VSX1, GRN, TLE6, BEND5, CSF3R, UPK1A, B3GALT5, USP27X, MLNR, SIGLEC9, RIT2, AMELX, MYO3A, PRKCE, BLVRB, KNL1, ASXL3, ZNF81, GNAT1, PRKAR2B, ADCY10, SERPINB2, ATOH1,
HSF1, OBP2B, NDRG4, HESX1, IFNAR1, ADAM8, MTMR10, KRT81, FOXD3, AVPR2, KCNQ4, SCN2A, BTC, TIMP1, PTPRB, PRDM16, CDKL3, ADAMTS12, METTL25B, CHD6, KRT86, ZNF550, GCG, RGPD1, MRNIP,
KCNQ2, ELOB, ZNF250, MMP25, ERO1B, PODXL, NOTCH4, EFNB3, EML1, GABARAPL1, ABCG1, RAG1, NELFE, CYP4F11, FRS3, PCBP3, UCHL1, CRIP2, SLC18A3, ATP6V0A4, VAC14, RPS6KA6, CALML3, SMR3A, JPH2,
MAP3K7CL, MROH9, ARHGAP8, ATP6V0D1, CYP2J2, LARP6, FOXL1, DMTF1, MYCT1, BNIP3L, CTBS, ZBTB17, ATP8B3, POPDC3, PAIP2B, GLCE, S100A4, C5AR1, PATJ, SULT4A1, SGCA, ROBO4, YIF1B, TTC23, CDK3,
TMEM59, OPRK1, CLIC5, NEU2, CLCNKB, ZNF674, THY1, TAS2R10, KIFC3, NTN3, PURG, SSX5, DRD1, ADAM11, HHLA1, NOL3, PTN, GABRB1, TTLL7, ARHGAP28, ANP32D, ANXA4, BAIAP3, OR2J2, SYT13,
CDY1, SLC67A1, CTSD, NCF2, PLEKHH3, KCND1, IRF9, REM1, HUNK, PTGDR, PFDN6, KCNC4, MC4R, ARHGAP9, TAF1C, RND2, RGS11, PAGE1, ZFYVE26, FSCN2, CRYGB, FOXE3, ATP1B4, ADAMTSL2, CRISP3,
ANGPT2, RTN3, DGKB, ADGRB2, NCDN, RTL8A, ADAMTS20, IL1R1, PTP4A3, SH3GLB2, ZNF362, COQ8B, RNF25, CRIM1, PRND, TAS2R8, STX4, SOX11, LHCGR, CYP2A13, SYBU, EFNA1, CEBPE, BCAT2, PSG11

Decreased expression (1000):
RPS4Y1, RHOB, CDC20, CCNA2, KIF20A, CCNB2, SLC5A6, CDK4, ADI1, BIRC5, TPX2, PLK1, NNT, MCM10, KIF4A, ITGAE, POLA2, TOP2A, MCM5, TLCD3A, DDX56, TRIP13, PSMG1, LIPT1, CENPA,
NUP62, TDP1, MYBL2, PPP1R8, IPO4, NUP85, APOA2, PDLIM1, OIP5, SLC25A2, YRDC, CNDP2, DCK, MRPS7, NCAPH, PSMD10, SUV39H1, DLGAP5, PRC1, ZBTB24, WDR82, DBF4, KAT7, ASCC3, ASF1B,
ANAPC1, POLA1, DNAJC9, MAD2L1, EZH2, GINS2, FOXM1, MRPS2, ANKRD40, HMMR, SPAG5, ANKRD17, CASC3, ZNF106, ZNF672, ABCE1, PPP2R3C, QTRT2, MCM9, AKT1, RBM14-RBM4, AGMAT, FASTKD5, DERA, KIF14,
UBA2, CENPN, ENDOG, AFG3L2, NPR2, YTHDF2, POLR1G, MARCHF7, HMGN2, CSE1L, BCLAF1, PROSER1, SH3D19, TTK, TCERG1, PUM2, SHCBP1, CDCA8, NSMAF, RBM28, POLR2D, IBTK, LCMT2, HJURP, TUBGCP4,
IDE, PISD, CDCA4, RPS6KA3, MGA, MTPAP, ASH2L, MCM3, FBXO7, ATMIN, GTPBP8, UBIAD1, BAZ1A, PCBD1, SCAF8, USP1, DPH2, SPAG7, NDUFS1, CDCA3, TRIM25, PEBP1, MYCBP, ASPM, ENOPH1,
ATP5MF, SMAP1, CENPE, AXIN1, NCOA4, TMEM97, MKI67, TRAF6, FEN1, YME1L1, RACGAP1, LOC128031832, CASP7, SLC25A13, XPO4, SLC25A40, THAP11, EIF4E, CDC45, GSTT1, COX5A, CEP55, EXO1, TACC3, MED17,
TRIP12, RPIA, TATDN2, ECHDC1, TRMT5, CSK, RFC2, NOLC1, CRLF1, ZWILCH, BRIX1, PDSS1, CCDC86, POLR1A, METTL8, SMCHD1, CMPK1, ARL5A, ANP32E, SORD, NUSAP1, NDUFAF4, SELL, DEPDC1, CEP85,
KPNA3, IARS2, FOXRED2, HSPD1, RPS15A, CNNM3, MTO1, BRCA1, SAC3D1, GGNBP2, HNRNPF, POMK, SPOUT1, FAM222B, NMD3, CDC6, NAA15, FTL, MRPS16, POLDIP2, SLC25A10, TMEM185B, UTP20, ZMYND11, MRPL3,
DLAT, SEPHS1, UBE2C, RCC1L, CS, UTP18, LRIG3, RBBP4, JPT1, TOMM70, RSAD1, MCM7, OBI1, PIK3R4, WDR43, CTCF, SETD6, ZC3H4, MAK16, CCDC59, EIF5, AKR7A2, MRPL39, EIF4ENIF1, LDLRAP1,
TLE1, TIMM13, UNG, RNASE7, SETD1B, JADE1, FAM20B, GNPDA1, SEC16A, WDR12, DONSON, RFC3, CDK7, UBC, KPNA2, LRBA, TMEM267, PDE3B, AP5S1, PPRC1, CHAF1B, ZBTB39, GCSH, SRMS, HMGB2,
STX17, GRSF1, TMEM11, MEPCE, NME4, RANBP2, MRPS30, WAPL, CDT1, MDN1, TIPIN, NIP7, TLK1, GTPBP6, CKAP2, NCBP3, ASDURF, AGO2, CHEK1, RRM1, KDM2A, ELAVL1, MRPL42, CH25H, GTSE1,
RPS27, MZT2B, MTCH2, PIP4K2A, ECD, LBR, ZCCHC8, DHFR, PUF60, MCM6, CCNB1, ATAD2, TTC19, REV3L, DMXL1, MRPL58, TRIM28, CEP43, SLC27A2, ATP5PF, ETNK1, PAIP1, NAA35, DUS1L, SETMAR,
DHRS11, PSMA3, CYP20A1, NUP133, ORC6, LMNB1, HMGXB4, URM1, TROAP, STAM, NELFB, NUP210, EXOSC9, EPB41L2, ATAD2B, DCP2, HMGCS1, MTR, TGFBRAP1, PARP1, NUDT15, RPS11, NUP155, SOAT2, ELOA,
MCCC2, RNF144A, SYNCRIP, NEK2, GTF3C4, POLE3, KIF23, TADA2A, HAPSTR1, DCXR, SP2, LOC112694756, NARS2, MED24, POLR3K, CNOT9, PLK4, HACD2, MXRA8, SNX5, PSME2, BRAF, REXO4, CHCHD3, ATP5MC1,
FASN, RPS12, REST, PFAS, UXT, CDK12, UQCR10, CDKN3, USP39, KIF1B, KIF18A, CRTAP, GCHFR, EMC8, BLTP3B, RPP38, CLPX, PHF11, ACOX1, TMT1A, NEK4, MCM4, DDX3Y, ZNF146, ENTR1,
CSTF3, GPATCH8, NUP43, EIF3I, RRS1, VWA8, PRPF39, ALDH18A1, URB2, UBP1, CWC25, CAPNS1, SBNO1, METTL1, ZBTB35, AURKA, NUP98, BZW1, RPL13A, SRSF2, RPL18, PMPCA, PPIF, MRPL19, CAPN7,
RCOR3, RMI1, RBM12, TP53, ELOVL2, RPS3A, KDM5D, RFX7, TXLNA, PUS1, ITCH, SACM1L, ZNF551, GAPVD1, PCYT2, ZBTB11, XPO1, POLR3D, RPS27A, SERBP1, PEAK1, KCNS1, SLC22A5, PBK, ABT1,
ASPSCR1, SCCPDH, FCER2, SAE1, DHX29, PIPOX, EIF4H, NCK2, MCRS1, TRAPPC2L, ERCC6L, AIMP2, NR1D2, URGCP, GSTM5, COCH, FANCI, NOL9, ARL6IP1, EIF3J, RNMT, DUSP14, PLPBP, HEATR1, SPC25,
ZNF443, STAT1, BRCC3, FRAT2, GUF1, KIF5B, RNPEPL1, SP3, PPID, NPLOC4, TMEM131, PRKRA, ANP32B, KIF11, EIF3B, SRRM1, UGGT1, GEMIN2, EIF5B, AIMP1, NAAA, POLK, ARFGAP2, RPL27A, MIS18A,
OPA3, PSMD8, PENK, DOLK, AHCTF1, PCLAF, NCAPG2, RFWD3, RPS15, SRP9, ISCU, CD99, RPL36A, SEC23A, MAP3K2, CD320, ISOC1, LRP3, BNIP2, DEK, IMPA1, CARD8, BLM, HP1BP3, SPPL2A,
RPL11, COX10, UBB, AUNIP, CERS1, MBIP, LOC124907782, HSPE1, ASF1A, ZNF8, RETSAT, CEP76, ZNF587B, NCAPD3, COIL, SLC17A9, DKC1, NDUFB2, SMC5, BANF1, ATP9B, PTTG1, BIRC2, LBHD1, ERAL1,
SUMF2, RPS17, IKZF5, STAT5A, EIF1AY, RPS24, ZC3HAV1, RPS16, ACACA, FN3KRP, CASZ1, SETX, SIRPG, S100B, IVD, IPO5, DDX54, ALDH9A1, SSR1, FOSL1, XPO6, CEBPA, UCHL5, EMC6, BAG4,
PGM1, CCNJ, GYS1, ESF1, NHERF1, SMAD2, PRMT3, SERPINF1, MAP3K4, PHF2, PPP1CA, UPF2, ATP5MC3, PPIG, CRYL1, SMN2, RPLP2, CKAP5, TFB1M, SEH1L, LAS1L, AIFM1, ACADS, DCTD, HSPA14,
PARP4, KDM1A, PNO1, PMF1-BGLAP, RPL19, ANPEP, DTL, SMARCA4, BHLHE40, MBNL3, DCLRE1C, SLC25A38, ZNF384, DDHD2, RBM7, RIOK2, CEBPG, CDC73, PRPSAP2, B2M, SNRNP25, DARS1, RPL37, NOL11, FXN,
RAP1GDS1, SIRT1, LARS1, LARP4, SIAH2, POLE, SNUPN, SF3A1, MICU2, SOBP, PPIA, TOR1AIP1, TAF9B, SRRD, RPS13, GTF2H5, CHI3L2, CCDC85C, IL16, DAZAP1, GPER1, NUDT21, PROS1, LRRC47, BAG1,
NFIL3, ARMC1, DSN1, FBXL4, MLLT10, SMG8, ITIH2, SLC67A2, EXOSC8, CENPC, STIL, FMR1, SNRPA, AGL, SIRAL2, WAC, RPL35, TNFAIP8, CDC25B, UPF1, MTIF2, AATF, SESN1, RPL23A, NDUFB1,
MAP2K3, ADGRA3, EP300, CTPS1, DMAC2L, MAP2K4, PRKDC, MAPK1, OSBPL11, ZFR, CBLL1, PIMREG, RALGPS2, TMPO, CDK1, FOXK2, CNRIP1, PSMB3, MZT2A, COL16A1, SUZ12, RPL30, MYOC, NT5C, PRPSAP1,
UVRAG, ACY1, HTD2, HMOX1, BCL7B, PDF, SRSF3, PSMD11, SPAG9, GEMIN4, CD2, RPS8, RPL7, NTM, KAT5, LYPLA1, EYA2, LAGE3, VTA1, DDX52, THOC2, C1QBP, NAPG, GALE, CCNG1,
HSPA4L, GABPA, VRK2, MRPL33, PYROXD1, LRRC59, WBP11, EMD, RPL37A, RAD51C, PABPC1, NEMF, CCNT1, LSM1, HMGB1, ATP5PD, PPM1H, RPS4X, KRR1, MYLK, PUS7, CAND1, TUBB4B, RPL41, RPRD2,
KDSR, TM9SF3, AK4, IGFLR1, NAE1, RPL6, GOLGA1, STX18, MAP3K19, NSD2, GLDC, CHORDC1, TULP4, APBA1, PATZ1, BUD23, CHD1, COQ2, STAP2, PHYH, SUMO4, HSD17B12, ASB7, PRPF4, LYSET,
MAPK6, TJP2, RPL9, RPLP1, GABPB1, LIN7C, HADHA, YTHDF3, ZHX2, TEFM, RPS26, CLDN15, RPL39, CAPN3, TOP2B, DHTKD1, FASTKD2, IDH3A, SMARCA5, EIF4A3, POTEF, KMT5B, SNAPC1, DAND5, CDK19,
SNRPD3, AVL9, LOC128125822, ELOF1, TUBGCP5, POLR2B, ZNF652, CHAF1A, TIMELESS, HACD3, CAPRIN1, TTC27, CENPM, SMC4, ZNF451, MTARC1, TBP, MRPS15, LASP1, ZFP30, HADH, AKR7A3, OGFOD1, GAS7, PPFIA1,
CMC2, USP14, NR1D1, ARPC5L, RBM15, KIF15, SF3B3, RPS19, TOB2, RPS7, ABI2, KRT34, PHF10, TSR1, EEF1E1, MYO1E, SIPA1L1, TLK2, APOL6, ATP6V0E2, DCAF17, PLAGL2, PDSS2, TFAM, POM121C,
DECR2, AKIRIN1, PCNA, SIK3, GPHN, PHACTR2, C2CD5, ZBTB20, PRRC2B, FIP1L1, FAAP100, EEF1A1, KIAA0586, MTMR2, MYO19, RPS18, TCOF1, EMC1, VAV3, RXRA, VRK1, CRTC3, COASY, PSME1, TFDP1,
EIF4EBP3, SPHK1, C5, CEP170, VCP, PRP4K, PIGB, LSM6, AKAP10, HNRNPR, SLC41A3, PA2G4, TPK1, RBM4, FBXW2, TRMO, HPD, LLGL2, H2AX, TXNDC9, USP8, NOAZFP, TMX1, RPL32, PCBP4,
ISCA1, ATP5F1A, MCC, ZBED1, TMEM131L, SNRPA1, DPP3, DHX8, AGFG1, TFB2M, RPS10, FRS2, GDPD2, LYRM2, ECHS1, GTF3C3, RPS2, PPP6C, REPS1, PRRX2, CCNT2, CCR7, MRTO4, HGH1, NT5C2,
TBL1X, GMDS, CHEK2, MTHFD1, CDR2, RRN3, GTPBP4, NDC1, ZNF143, MPPE1, NUDT1, RBMX, F7, CTPS2, RBM48, RAB4A, TBC1D5, PIGZ, RHOH, BDH1, VPS4B, MAD1L1, KMT5A, DDB1, RPL17-C18orf32,
ANAPC15, MRPL12, ANAPC10, SOAT1, PDCD11, STAT3, SON, ODF2, CHMP4B, LARP1, KIF18B, DDX28, RPAP3, ARPC1A, TMEM33, ZBTB32, PAICS, HNRNPK, JPT2, CTAGE8, H3-3B, PALB2, TPT1, PPP2R5D, AP1AR,
RRM2, LAIR2, IRAG2, SRSF8, CDC25C, PELI2, CD48, EML4, G3BP2, SLC2A8, MDC1, CPAP, CEP350, PTP4A2, RANBP9, SPRING1, TSFM, FKBP10, MRS2, USP9Y, FANCC, FASTKD3, GCLC, UQCRC2, NES,
TUBG1, ALG9, POLE2, SET, SPOP, EIF4B, CHURC1-FNTB, SLC25A5, ZNF592, GARRE1, ZFPM1, PAQR4, PUS3, AMFR, FNBP4, CDC40, TYW1, AK8, TBXT, DCPH1, TMEM106B, PABPC4, NDUFC1, MSL2, SLC30A5
